Organism: Rattus norvegicus
Source: Enrichr library DrugMatrix
Set type: genes differentially expressed in rat or human cells and tissues after a compound
Resource: https://ntp.niehs.nih.gov/drugmatrix/

Up-regulated or higher (307):
Tuba1b, Rpl6, Rbis, RGD1561181, Phlda1, Glod5, Pgap6, Tardbp, Eif5, Adora3, Bzw1, Use1, Tubb4b, Rps15, Cib1, Nptxr, Gspt1, Degs1, Crem, Mrpl17, Ntmt1, Ctsl, Manba, Psma6, Sdf2l1,
Minpp1, Papss1, Bag3, Ddx27, Jagn1, Pdrg1, Tmed7, Timcc, Gclm, Rab11a, Txn1, RGD1563521, Rab5if, Tpt1, Sars1, Cyp1a1, Copb2, Rpsa, Hdip1, S100a4, Psmc1, G0s2, Ipo7, Rps10, Arl4a,
Serp1, Cox7b, Vdac2, Plau, Usp3, Mfge8, Yae1, Tmem11, Kdelr2, Ran, Jun, Leng9, Anapc2, Acsl4, Vmp1, Maml3, Rps11, Chchd4, Insig2, Aif1, Eef1b2, Cxcl10, Hprt1, Lmbrd1, Rbp1,
Tyrobp, Immt, Gars1, Psmc4, Rps17, Hspb8, Btf3, C1h11orf58, Ptrh2, Fosl1, Dnajc3, Dnaja2, Ube2g2, Cdv3l1, Mgat3, Nsa2, Hmga2, Katnbl1, Rpl39, Rps5, Vps51, Prdx1, Ghdc, Osgin1, Casp4,
Nsun2, C1qbp, Psma4, Ddx21, Psma5, Rbbp7, Pld2, Lrrfip2, Psmb4, Tat, Rps8, Psmb3, Btg2, Cavin3, Tbca, Psmb2, G6pc1, Spon2, Pon1, Cd14, Ybx3, Psmc2, Uso1, Rack1, Rrp7a,
Eif2s2, Zfp330, Rpl10, Dnajc15, Srm, Sec22b, Dapk1, Txndc12, Ppie, Slc3a2, Uqcrh, Rpl10a, Ets2, Dnajb9, Prpsap2, Enc1, Hspa5, LOC302085, Nop58, Pum3, Smim7, Prps1, Fkbp11, Rpl35a, Cxcl1,
Dynll1, Tnf, Npm1, Cfap20, Plac8, Yrdc, Sec11a, Ccdc86, Nifk, Odc1, Selenof, Eif3g, Rbm25l1, Psmd13, Armcx3, Asic3, Pdlim1, Psmb7, Dusp2, Psmd12, RGD1565157, Pelo, Nap1l4, Ccl2, Uba2,
Mrpl41, Ppp2ca, Manf, Gpha2, Myd88, Ca3, Dusp5, Gc, Tgif1, Rai14, Chordc1, Ubl3, Trim27, Dph3, Arf4, Nupr1, Banf1, Psmd6, Creld2, Tusc3, Klf6, Sdcbp, Parp16, Cyp2c22, Cxcl9,
Herpud1, Ibsp, Ubqln1, Apoa1, Popdc2, Rpl32, Lyz2, Rpl23, Fbl, Rps3a, Srxn1, Ube2f, Ccl6, C9, Sod2, Nlgn2, Ttc1, Serpini2, Ube2b, Tes, Ca2, Tacr1, Orm1, Hspa8, Pgam1,
Gadd45a, Rsl1d1, Rbm8a, Rheb, Map2k1, Gk, Usp14, Ssr2, Rpl18, Wdr12, Spcs3, Tnfrsf12a, Eif4e, Atf3, Hmox1, Ptpn7, Cdr2, Rps20, Cycs, Tmed9, Dus1l, Pabir1, Mrps7, Capn15, Ndufa5,
Eif2s1, Ccng1, Tprg1l, Sds, Sec23b, Hmgcr, Rps6, Shmt2, Nedd8, Zfp36l1, Ugdh, Gnpnat1, Psma2, Dusp11, Cdh1, Eif4a1, Yars1, Lyar, Pdia4, Ppa1, Rab6a, Etf1, Kti12, Hspe1, Pklr,
Smad5, Nme2, Usp18, Yipf5, Sar1b, Retreg1, Mgst1, Ndufb11, LOC100912041, Atp1b1, Mrps35, Gclc, Rps19, Gch1, Sub1, Faap24, Tcp1, Itpa, Acta2, Psmd11, Mrps5, Psmd4, Ddx24, Vdac3, Pdcd2,
Mat2b, Trnt1, Eef1e1, Kcna2, Ifrd1, Snrpel1, Rraga

Down-regulated or lower (293):
Abat, Abcb11, Abcc6, Abhd14b, Acaa1b, Acaa2, Acad8, Acadm, Acads, Acadvl, Acox1, Acox2, Acp2, Acsl1, Adh1c, Adh4, Adi1, Adtrp, Ahcy, Ak3, Akr1c14, Akr1d1, Alad, Aldh3a2, Aldh6a1,
Amacr, Anapc5, Ang, Aox1, Apoa2, Apoa5, Apoc1, Apoe, Arhgef19, Asgr1, Asgr2, Atp5f1a, Atp5f1d, Atp5mc2, Atp5mc3, Avpr1a, Azgp1, Baat, Bkgd, Bri3, Bsg, C13h1orf115, C2, C3, C4bpa,
C4bpb, Carhsp1, Ccs, Cd302, Cdo1, Cebpa, Cela1, Ces1c, Ces1e, Cfi, Cideb, Cldn3, Cmbl, Col18a1, Cops9, Cp, Cpb2, Cpn1, Cpq, Cpt1a, Crot, Csad, Ctdsp1, Cth, Ctsc,
Cxcl12, Cxxc5, Cyb5a, Cyp1a2, Cyp2a2, Cyp2c11, Cyp2c6, Cyp2e1, Cyp2f4, Cyp3a23-3a1, Cyp4f6, Cyp51, Cyp7a1, Dcxr, Ddc, Decr1, Dgat2, Dhrs1, Dhrs3, Dhtkd1, Dio1, Dmgdh, Dpp4, Dpyd, Dpys,
Dram2, Ebp, Echdc2, Echs1, Eci3, Eef2, Ehhadh, Ei24, Enpp2, Ephx1, Esd, Etfb, Ethe1, F10, Fabp1, Fabp7, Fads1, Fads2, Fah, Fam98a, Fbp1, Fbxo9, Fcgrt, Fetub, Fgb,
Fmo1, Ftcd, Fth1, Furin, Gamt, Gckr, Gjb1, Glul, Glyatl2, Gnmt, Grhpr, Gsta2, Gstm1, Gsta3, Gstt3, Gucy1b2, Gusb, Haao, Hacl1, Hadh, Hadhb, Hao2, Hibadh, Hmgcs1, Hpn, Hrg,
Hsd17b2, Hsd17b6, HSD3B, Hsd3b7, Itih3, Itih4, Ivd, Khk, Pnp, Klkb1, Kynu, Lamp2, Lamtor2, Lcat, Ldha, Ldhal1, Lhpp, Lias, Lipc, LOC120101643, Lrp1, Macrod1, Maob, Masp2, Mat1a,
Mcee, Mdh2, Mgat4b, Mif, Mpc1, Mpnd, Mpst, Msmo1, Mst1, Mtarc1, Mtarc2, Ndufa3, Ndufb10, Ndufs7, Nipsnap1, Nipsnap3a, Nit1, Nit2, Nme3, Nnt, Nr1h3, Nr1h4, Nrep, Nsdhl, Nt5e,
Oaf, Otc, P4hb, Pah, Pbld1, Pccb, Pck1, Pdia5, Pemt, Pgrmc1, Pgrmc2, Phb2, Pigr, Plbd2, Plg, Plpp3, Pon2, Prkd3, Proc, Prodh2, Pyroxd2, Rab29, Rarres2, Rcbtb2, Retsat,
RGD1564906, RGD1565889, Rida, Rmnd5a, Rnase4, Rnls, Rpl12, Sc5d, Scp2, Sdc2, Sdf4, Sdhd, Selenbp1, Selenop, Serpina11, Serpina3c, Serpina3m, Serpind1, Serping1, Sigmar1, Slc10a1, Slc19a2, Slc22a1, Slc22a18, Slc22a7,
Slc25a10, Slc25a30, Slc27a2, Slc37a4, Slc38a3, Slc6a13, Slco1a1, Slco2b1, Smpd1, Sparc, Spp2, Srd5a1, Stac3, Stard10, Stmp1, Stt3b, Suclg1, Sult1a1, SULT1C1, Sult1e1, Sult2a1, Timm13, Tm4sf4, Tmbim6, Tmem14c,
Tmem150a, Tmem176a, Tmem205, Tmt1a, Tram1, Tsc22d1, Tspan12, Tst, Ugp2, Ugt2b15, Upb1, Urah, Vegfa, Vkorc1, Vtn, Wbp1l, Xylb

Gene list: Carbon Tetrachloride-1175 mg/kg in Corn Oil-Rat-Liver-0.25d
